Gene list: Syndecan-1 Regulating Extracellular Vesicles GSE134741 1
Species: Mus musculus
Database: Enrichr library RNAseq Automatic GEO Signatures Mouse
Study: GSE134741
Set type: genes differentially expressed between conditions of a GEO RNA-seq study

Up-regulated or higher (250):
Abca2, Acsl3, Acss2, Ago4, Agt, Ahnak2, Akap13, Akt3, Alcam, Als2cl, Angptl2, Ankrd12, Ankrd6, Hap1, App, Appl2, Arfgef3, Arsa, Atf5, Atp6v0a1, Atp6v1d, Atraid, Atrnl1, Axl, B2m,
Bmf, Btbd2, C1ra, C1s1, Cacna1c, Cacna1g, Calcoco1, Caskin1, Cbr2, Cd55, Cdc42bpg, Cds2, Cep162, Chrnb1, Clcn6, Clcn7, Cmya5, Cntln, Coro6, Cped1, Cpq, Cpt1a, Crebrf, Ctns, Ctsa,
Ctsl, Cyp39a1, Cyp4f13, Dcaf6, Dcn, Dennd3, Dnaaf9, Dnase2a, Dpep2, Dtx3, Dvl2, Efna1, Efna5, Egr1, Enpp5, Entrep1, Epb41l5, Ephb6, Etv1, Eya1, Eya4, Fam171b, Fam221a, Fam234a, Fbxl20,
Fgf1, Fign, Fnip2, Fzd4, Gaa, Galc, Gbp4, Gem, Gmpr, Gnpda1, Gpr146, Gpr155, Gprin3, Grina, Grn, Gstt1, Gtpbp2, Gxylt2, H2-Q4, H2-Q6, H2-Q7, Hexa, Hexb, Hip1r, Ifih1,
Ifit2, Ifit3, Ifit3b, Ift172, Ift80, Il1r1, Inpp5k, Insig1, Itga10, Itgb4, Itpr3, Itprid2, Kank2, Klf11, Klhdc8b, Klhl24, Lamb2, Lamp2, Ldlr, Lipe, Lpcat1, Lrpap1, Lss, Lyst, Masp1,
Mcoln1, Mfsd1, Mfsd11, Mpdz, Mpv17, Mroh1, Mtss2, Mturn, Mxra8, Myct1, Myh6, Myh7, Myo1b, Nagk, Naglu, Ncam1, Neurl1b, Nexn, Nfat5, Nlrc5, Nr1d2, Oplah, Or2y7, Osbpl1a, P2rx7,
Padi1, Pard3, Parp3, Pcmtd1, Pcna, Pcyt2, Pdgfra, Per3, Phf1, Pik3ip1, Plin3, Plin4, Pltp, Ppargc1a, Ppfibp2, Ppm1h, Ppt1, Prelp, Psd3, Psmb9, Ptgds, Ptprg, Tns1, Rapsn, Rasgef1a,
Rell1, Rere, Rnase4, Rnf157, Rora, Rragd, Cd36, Sema3b, Sema3d, Serpinb8, Sftpb, Sfxn3, Sgce, Sgsh, Slc12a2, Slc15a2, Slc27a1, Slc36a1, Slc38a7, Slc44a2, Slc66a3, Slc7a2, Slc9a5, Smad9, Sorbs1,
Sorcs2, Sord, Sorl1, Sp100, Sp110, Spry2, Srebf1, St3gal4, Stard9, Swap70, Syngap1, Tanc1, Tanc2, Tap2, Tbc1d9, Tc2n, Tef, Tfcp2l1, Tle2, Tmem44, Tmt1a, Tnfsf13, Tnfsf15, Tnfsfm13, Tpp1,
Trim12c, Trim56, Trpm4, Txndc16, Txnip, Uap1l1, Usp35, Uvrag, Vat1, Vegfb, Vwa5a, Washc2, Wdr45, Wdr81, Wls, Ypel2, Ypel3, Zbtb47, Zfhx2, Zfp652, Zfp704, Zfp773, Zfyve1, Zmym6, Zswim8

Down-regulated or lower (250):
4930486L24Rik, Abcc1, Abce1, Actr3, Adarb2, Ahsa1, Akr1b1, Aldh1a1, Anxa8, Ap2a2, Apcdd1, Bnc1, Atic, Baz1a, Bcas1, Bop1, Bpnt1, Bub1, Bub1b, Bysl, Bzw1, Bzw2, C1qbp, Cacybp, Cad,
Calm1, Ccna2, Ccnd1, Ccnd2, Ccnf, Cct2, Cct3, Cct4, Cct5, Cct7, Cct8, Cd248, Cdc20, Cdc42ep1, Cdc42ep2, Cdk6, Cdr2, Cfl1, Chp1, Chst15, Ckap4, Cmpk1, Col12a1, Col1a1, Col4a1,
Col4a2, Creb3l2, Ctps1, Ddah1, Ddx21, Dkc1, Dnajc2, Ebna1bp2, Eef1d, Eef1g, Efnb2, Ehd1, Eif1ax, Eif3b, Eif4a1, Eif4g2, Eif5a, Epha2, Etv5, F2r, Fat2, Fbln1, Fgfr3, Fkbp4, Fkbp5,
Fstl1, G6pdx, Gart, Gask1b, Gdpd5, Gemin5, Gfpt1, Gjb4, Gm15459, Gpd1, Gpx1, Gramd1b, Gspt1, Gsto1, Gsr, Heatr1, Heatr3, Heg1, Hmmr, Hsp90b1, Hspa4, Hspa5, Hspd1, Hspe1, Hsph1,
Htra1, Hyou1, Impdh1, Ipo11, Ipo5, Kars1, Kctd15, Kif11, Knop1, Kpnb1, Krt19, Krt8, Lamc2, Lasp1, Lig3, Lmo4, Loxl2, Lrp2, Lrrc59, Lyar, Mak16, Mal, Me2, Metap2, Mgat3,
Mical2, Mlec, Mlf2, Mpzl2, Mrc2, Mrps7, Mt2, Mtap, Mthfd1, Mybbp1a, Naa25, Nadk, Nectin3, Nes, Neurl1a, Nhp2, Nln, Nme2, Nmnat2, Noc2l, Nol9, Nop2, Nop58, Nsun2, Odc1,
Ola1, Pa2g4, Pabpc4, Pak3, Palld, Pals2, Pclaf, Pdia3, Pdia4, Pdia6, Pgam1, Pgd, Pgk1, Phb2, Phldb2, Pik3ap1, Pno1, Podxl, Polr1b, Ppa1, Ppl, Ppp1r3a, Ppp2r2b, Prdx6, Prg4,
Prr11, Prss23, Psmd12, Psmd2, Psmd3, Psmd7, Psme3, Pwwp3b, Rangap1, Rcc1, Rpl4, Rps2, Rras2, Rrm2, Rrp12, Rsl1d1, Samd5, Sdf2l1, Sec24d, Sec61a1, Selenof, Sfxn1, Sgo2a, Sh3bp5, Slc25a5,
Slc30a1, Slc35d1, Slc38a6, Slc7a6, Snd1, Snrpa1, Snx18, Snx5, Sorbs2, Sparc, Spcs3, Spsb1, Srm, Stard10, Strap, Surf4, Tagln2, Me1, Tcp1, Tdg, Tgfb3, Tgm2, Timm8a1, Tln2, Tmem176b,
Tmem97, Tnfrsf21, Tnip3, Tomm70a, Tprg1, Trp63, Ttll12, Tubb3, Tubb4a, Txn1, Txnrd1, Ube2o, Ube2s, Uck2, Ugdh, Upk1b, Urb2, Uso1, Wdr31, Wdr43, Wdr77, Wt1, Ybx3, Ywhag, Ywhaz
